CPD001 MCF7 6H-hycanthone-10.0
Homo sapiens, Enrichr library LINCS L1000 Chem Pert

Set type: genes differentially expressed after treatment with a drug or compound
Resource: https://clue.io/

Up-regulated or higher (45):
BIRC3, APOE, DHDDS, ZNRF4, HEBP1, PLEKHH3, ARL4A, CCDC81, HTR5A, CDYL, NCKAP1, FOS, DDX28, ATP2B1, OPRM1, ESR1, HLTF, INPP5B, CMAS, ZP2, KDM6A, ADA, CACNA1D, FAH, UBQLN2,
ABCC6, DDB2, ABCC8, ENC1, DLEC1, EHD3, ICMT, RREB1, BTD, ELAVL2, ADAM20, ZNHIT3, KBTBD2, HAB1, ZNF84, ACKR4, IL6ST, OGT, NTRK2, DNAI2

Down-regulated or lower (38):
- ACTR5 (actin related protein 5)
- AKIRIN2-AS1
- APC2 (APC regulator of Wnt signaling pathway 2)
- ATRX (ATRX chromatin remodeler)
- BABAM2 (BRISC and BRCA1 A complex member 2)
- BCL7A (BAF chromatin remodeling complex subunit BCL7A)
- CD8B (CD8 subunit beta)
- CDC42 (cell division cycle 42)
- CDHR1 (cadherin related family member 1)
- CEP290 (centrosomal protein 290)
- CIZ1 (CDKN1A interacting zinc finger protein 1)
- CLIC4 (CLIC family member 4)
- CLTA (clathrin light chain A)
- COPS2 (COP9 signalosome subunit 2)
- CRB1 (crumbs cell polarity complex component 1)
- DAXX (death domain associated protein)
- DPF2 (double PHD fingers 2)
- ERLIN1 (ER lipid raft associated 1)
- GABBR1 (gamma-aminobutyric acid type B receptor subunit 1)
- GATA3 (GATA binding protein 3)
- GPD2 (glycerol-3-phosphate dehydrogenase 2)
- HDGFL3 (HDGF like 3)
- IFNGR1 (interferon gamma receptor 1)
- MAPK13 (mitogen-activated protein kinase 13)
- MLN (motilin)
- NRIP1 (nuclear receptor interacting protein 1)
- NUSAP1 (nucleolar and spindle associated protein 1)
- PGRMC1 (progesterone receptor membrane component 1)
- SEC61A2 (SEC61 translocon subunit alpha 2)
- SERPINE1 (serpin family E member 1)
- SLC25A13 (solute carrier family 25 member 13)
- SMNDC1 (survival motor neuron domain containing 1)
- SPATA7 (spermatogenesis associated 7)
- STAT5B (signal transducer and activator of transcription 5B)
- STK4 (serine/threonine kinase 4)
- ZMYM2 (zinc finger MYM-type containing 2)
- ZNF10 (zinc finger protein 10)
- ZNF862 (zinc finger protein 862)
